Gene set: ETC-206_NCI-H2347
Species: Homo sapiens
Database: Harmonizome dataset Tahoe Therapeutics Tahoe 100M Perturbation Atlas
Description: ETC-206 perturbation in NCI-H2347 cell line (Tahoe Therapeutics)
Set type: drug perturbation
Association: gene-drug perturbation associations by differential expression of gene following drug perturbation
Measurement: gene expression by RNA-seq

Increased expression (100):
HSP90AA1, POTEF, ITGA2, ACTG1, SAMD4A, DCBLD2, ZSWIM6, NAV2, AHNAK, ALCAM, EFNA5, ENO1, EXT1, ASPH, APLP2, RUNX1, PARP14, HIVEP2, NR3C1, HSPA8, MYH9, SDC4, KIAA1217, TACSTD2, ARHGAP20,
SGMS2, SVIL, HSP90AB1, ATXN1, FHIT, SMAD3, INTS6, LDHA, VGLL3, EGFR, PALLD, MCL1, DSPP, HDAC9, ANO6, EIF4G2, EEF2, CTNNB1, ABTB2, LAMC2, NTN4, CENPF, STAT1, ASAP1, ERRFI1,
BRD2, MAST4, ARHGAP42, ADAR, NPM1, AKAP13, NEDD4L, PABPC1, MYOF, MSN, ZBTB38, MYO5B, MACC1, DOCK5, IFI44L, DDX60L, RPL3, HNRNPA1, RALGPS2, DIAPH1, PGBD5, MYL6, GLS2, FER, VCL,
TJP1, NHS, NABP1, SEPTIN9, CREB3L2, ABL2, OCLN, EGR1, CASK, ZFP36L1, INPP4B, MT2A, CD44, SH3RF1, GRAMD2B, MKI67, AREG, NCEH1, ITGA3, CCSER1, CPM, ARRDC3, GLCCI1, PRKCA, SMYD3

Decreased expression (100):
- PTMA (prothymosin alpha)
- ERO1A (endoplasmic reticulum oxidoreductase 1 alpha)
- HSP90B1 (heat shock protein 90 beta family member 1)
- FTL (ferritin light chain)
- NPEPPS (aminopeptidase puromycin sensitive)
- TSC22D2 (TSC22 domain family member 2)
- WSB1 (WD repeat and SOCS box containing 1)
- KDM5B (lysine demethylase 5B)
- NDRG1 (N-myc downstream regulated 1)
- ARID4B (AT-rich interaction domain 4B)
- TPM4 (tropomyosin 4)
- KDM3A (lysine demethylase 3A)
- TPT1 (tumor protein, translationally-controlled 1)
- FN1 (fibronectin 1)
- TMSB4X (thymosin beta 4 X-linked)
- GNAS (GNAS complex locus)
- GRB10 (growth factor receptor bound protein 10)
- RAB1A (RAB1A, member RAS oncogene family)
- GOLGA4 (golgin A4)
- CANX (calnexin)
- KMT2E (lysine methyltransferase 2E (inactive))
- RPL35A (ribosomal protein L35a)
- MARCHF6 (membrane associated ring-CH-type finger 6)
- RBPJ (recombination signal binding protein for immunoglobulin kappa J region)
- IGFBP3 (insulin like growth factor binding protein 3)
- FBXO32 (F-box protein 32)
- FUT8 (fucosyltransferase 8)
- RPL34 (ribosomal protein L34)
- SLMAP (sarcolemma associated protein)
- FNDC3B (fibronectin type III domain containing 3B)
- CD2AP (CD2 associated protein)
- RPS6 (ribosomal protein S6)
- DYRK1A (dual specificity tyrosine phosphorylation regulated kinase 1A)
- ITCH (itchy E3 ubiquitin protein ligase)
- ACBD3 (acyl-CoA binding domain containing 3)
- MBOAT2 (membrane bound glycerophospholipid O-acyltransferase 2)
- CSTB (cystatin B)
- AP3B1 (adaptor related protein complex 3 subunit beta 1)
- RBM39 (RNA binding motif protein 39)
- CCND1 (cyclin D1)
- TOP1 (DNA topoisomerase I)
- ZFAND3 (zinc finger AN1-type containing 3)
- BASP1 (brain abundant membrane attached signal protein 1)
- UBA6 (ubiquitin like modifier activating enzyme 6)
- KMT2C (lysine methyltransferase 2C)
- LAMB3 (laminin subunit beta 3)
- CNOT2 (CCR4-NOT transcription complex subunit 2)
- TAX1BP1 (Tax1 binding protein 1)
- RBM25 (RNA binding motif protein 25)
- LMAN1 (lectin, mannose binding 1)
- GFPT1 (glutamine--fructose-6-phosphate transaminase 1)
- STRN3 (striatin 3)
- RTN4 (reticulon 4)
- HLA-A (major histocompatibility complex, class I, A)
- UBR5 (ubiquitin protein ligase E3 component n-recognin 5)
- TMEM165 (transmembrane protein 165)
- OGA (O-GlcNAcase)
- MAP4K5 (mitogen-activated protein kinase kinase kinase kinase 5)
- COPB2 (coat protein complex I subunit beta 2)
- S100A6 (S100 calcium binding protein A6)
- SMURF1 (SMAD specific E3 ubiquitin protein ligase 1)
- USP3 (ubiquitin specific peptidase 3)
- RPS8 (ribosomal protein S8)
- TMEM123 (transmembrane protein 123)
- MSI2 (musashi RNA binding protein 2)
- RPL37A (ribosomal protein L37a)
- KLHL24 (kelch like family member 24)
- P4HA1 (prolyl 4-hydroxylase subunit alpha 1)
- OSBPL3 (oxysterol binding protein like 3)
- RPLP1 (ribosomal protein lateral stalk subunit P1)
- NDFIP1 (Nedd4 family interacting protein 1)
- RIOK3 (RIO kinase 3)
- RAD21 (RAD21 cohesin complex component)
- RPL9 (ribosomal protein L9)
- F3 (coagulation factor III, tissue factor)
- PTPN12 (protein tyrosine phosphatase non-receptor type 12)
- MXD1 (MAX dimerization protein 1)
- H3-3B (H3.3 histone B)
- RAB6A (RAB6A, member RAS oncogene family)
- PPP2R5E (protein phosphatase 2 regulatory subunit B'epsilon)
- NAMPT (nicotinamide phosphoribosyltransferase)
- CERT1 (ceramide transporter 1)
- CEP350 (centrosomal protein 350)
- TFG (trafficking from ER to golgi regulator)
- SPAG9 (sperm associated antigen 9)
- HIF1A (hypoxia inducible factor 1 subunit alpha)
- RLF (RLF zinc finger)
- TMSB10 (thymosin beta 10)
- HLA-E (major histocompatibility complex, class I, E)
- PJA2 (praja ring finger ubiquitin ligase 2)
- VEZT (vezatin, adherens junctions transmembrane protein)
- TPR (translocated promoter region, nuclear basket protein)
- LIMCH1 (LIM and calponin homology domains 1)
- SEC31A (SEC31 homolog A, COPII component)
- RPS27A (ribosomal protein S27a)
- HNRNPD (heterogeneous nuclear ribonucleoprotein D)
- PDIA3 (protein disulfide isomerase family A member 3)
- HNRNPU (heterogeneous nuclear ribonucleoprotein U)
- YY1 (YY1 transcription factor)
- PLAUR (plasminogen activator, urokinase receptor)
